BRD-K44787496
Homo sapiens, Harmonizome dataset LINCS L1000 CMAP Chemical Perturbation Consensus Signatures

Set type: small molecule perturbation
Association: gene-small molecule associations by differential expression of gene following small molecule perturbation
Measurement: gene expression by L1000 assay

Increased expression (235):
PHACTR2, GOSR1, CHST11, STEAP1B, KCTD3, WWOX, CDC7, TAF1B, NR5A2, KAT2B, PHLPP2, TMEM147-AS1, ASTN1, SLC9A2, GLOD4, STX2, SLC30A10, DMXL2, SEZ6L, PAFAH1B1, SACS, ZDHHC17, HS2ST1, GAA, CILK1,
KLHDC8A, NSUN6, DENND1B, APOBEC3B, CNTRL, ATXN7L3B, ENOSF1, NOVA1, C1QA, MYH4, TMPRSS2, PSME4, MOB1A, RARRES1, KRT12, CBLIF, DTNA, MAN2B1, CD4, CDON, CD177, RASSF2, TDRD1, CMA1, RBL1,
SYCP2, A4GNT, TTC19, HHLA2, NHLRC2, MAGEC3, RS1, MYO9A, DHFRP3, ITGB1, ZNF573, FUBP3, MSH4, H2BC11, P3H2, HAS2, SRSF3, INSL5, C9orf40, EXOG, CD1B, TCP10L3, OPRPN, RBM28, DEK,
CRYGB, IFT27, EMILIN2, TRPC4, POU3F2, KIF16B, CD2AP, PTPRZ1, TOR1AIP1, THNSL1, GBE1, KCNK3, SMC5, HS3ST3B1, KCTD9, MAK16, NEK7, ACAP1, SFPQ, FGF12, ANGPT2, PLA2G3, LINC00939, CYP2A13, CDKL1,
C1QB, RAG2, OXSR1, ACHE, GUCA2A, LILRB5, YTHDC2, TGFB2, EIF4A1, POLR3G, PPARGC1A, PURA, ZMYM4, UBR2, TNMD, ROCK2, SLC4A4, PPIP5K2, PUS7L, POU3F4, SLITRK5, FAM234B, MORF4L2, GUCA2B, ABCA8,
SLC7A6, PMP22, FOXE1, TRA2B, APOOL, F8, MYL6, F12, AHI1, BCAP29, UBP1, TRMT44, PLEKHB1, SEPTIN7, CEP170, STXBP3, MMP20, OTUD7B, FYB1, TUBAL3, EN1, PLA2G5, MAT2A, ZNF257, RRP15,
MT1H, RAB8A, ALPL, MAGEA11, COL9A2, SCN7A, DMXL1, BPNT1, NLGN3, RTCB, SLC29A1, ADTRP, CD1E, MAN1A2, KIF23, CNGA1, SOCS5, ESRRB, SCN9A, ARHGAP19, MAP2K6, MAP4K5, MOCS2, LCP1, WIPF1,
CLCN5, GNAT3, AQP8, NKX3-2, UST, GCG, GALNT10, NCOA1, CORO1C, FPGT, IGF2BP2, TTC28, CEP97, NR1H4, PURG, ALOX12B, TAS2R9, TRMT9B, C1RL, MOS, DDX3X, CWH43, LRRC75B, SLITRK3, TEX13A,
ST8SIA1, DRC9, QTMAN, HSD3B2, DNMBP, DPP8, TUG1, CASD1, CDH9, FBXO4, NRAP, DDX17, NPRL3, NEFH, CACNA2D1, DENND5B, SBNO1, ATAD5, APP, PCDH9, HSDL2, IL6ST, CFAP68, TRAF3IP3, BTAF1,
TACR1, SOX14, SMCO4, RO60, TIMP4, SEC14L1P1, KISS1, CPB1, UCK2, MRPL35

Decreased expression (235):
CBR1, HSP90B2P, ITGB5, STK25, STX1A, NUP62, RAE1, SPTBN2, NDUFA3, ETS2, TFAP2A, COPS8, NDUFA10, TALDO1, PPP1R7, RASSF7, LAMTOR2, DDN, BLCAP, ELOB, PAX8, RIMBP2, ARHGEF5, RTF2, SEMA3F,
FARP2, CLDN3, FKBP1B, PRKD2, TINAGL1, RPL29, DUSP4, THAP4, IER5, EMX2, LIG1, RAD9A, CHMP2A, EI24, TUBA4A, LAMP5, ICAM3, NT5E, SLC35H1, NCAPD2, STK16, ZFTRAF1, SYN1, MCF2L, FUZ,
TRAPPC6A, LRPAP1, PPID, RPL19, IFNB1, CRLF1, MEF2C, ADCY9, SAMD9, SMARCD2, KIAA0319, C8orf44, SCN3B, RUVBL2, RPL18, RIPK4, HDLBP, PAQR4, FAT2, C2CD2L, SCD5, PDE4DIP, CACNG3, PLXNA2, GUCY1B1,
IFIT3, SP110, BDH1, CALHM2, CAPN10, GSTP1, FEV, CD70, NDUFV1, ZMAT4, HSD17B12, HSPA1A, RNF185, CTNNBL1, MFF, RPS20, CCDC30, COMMD9, DDIT4, LY86, TOP6BL, MRPL44, PTK2B, HLA-A, ABHD11,
PLPPR4, DEFB1, SPATA2, THAP3, KLK6, ANAPC15, PLXNB1, TMEM140, PMS2P5, FMR1, CCL20, DNAAF11, SSH3, CSNK1G1, COL10A1, RNF25, KIT, ESRP2, PMM1, MUC16, ASMTL, PRRG4, ATP5MC1, TFPT, CLDN10,
PRPF31, SLC2A9, INF2, ARPC2, KIF3B, UCHL1, FTH1, GATA2, DNAH7, OPHN1, PDYN, FBXW12, INSIG1, TBC1D8, SLC26A6, BHLHE41, ZNF224, RPH3A, ANKZF1, CCNO, IFT22, NOS1AP, UBE2V1, LRRC8E, PSMD1,
BCL11A, BSN, FMO2, LPAR3, LINC00623, KIAA0930, SH2B2, EPHA1, ZNF816, NQO2, COL17A1, NFRKB, ZNF408, SNRPD2, POLR2L, CAMKV, SERPINE2, CP, SLC1A6, CEL, ZNF419, DENND3, RFC2, P2RX5, SLC17A7,
PHYHIP, TMEM242, CASP1, WT1-AS, PELO, IRF6, ANXA2, SAC3D1, ATP6V1B1, TPM3, DCX, RUNDC3A, PLEKHG3, DFFB, KLK8, AHCY, AP5Z1, S100A14, CTNNBIP1, ATP5MG, AOC1, THBS2, FKBP2, SIAH2, UNC93B1,
LDB1, CYTH3, ZNF250, PMAIP1, ZNF264, NCR2, HRAS, FTL, GABRA1, ARPP21, PASK, ASPN, CELSR2, RAB40B, CLEC11A, CTAGE9, PMS2P3, DCUN1D2, HEY1, DEPTOR, CPNE1, MUC5B, AP3B2, NDUFS8, CYP27A1,
LYN, SDC1, TFCP2, ATP5ME, TMEM40, VRK3, CABYR, RIC8A, RPS11, PIGQ
